Gene set: A549 KI8751 10UM 24H
Species: Homo sapiens
Database: Enrichr library Sciplex Drug Perturbation Signatures 2025
Set type: genes differentially expressed after treatment with a drug or compound
Resource: https://jaspar.elixir.no/

Up-regulated or higher (499):
AARS1, ABCG2, ABL1, ABTB3, ACACB, ACTN1, ACTN4, ACVR2A, ADAM9, ADAR, AGPAT3, AGR2, AIFM1, AKAP12, AKR1B10, AKR1C2, ALDH3A1, ALDH3A2, ALMS1, ANKRD27, ANTXR1, ANXA2, AP3D1, AP4E1, APRT,
ARID1B, ARID4B, ARL4C, ARL6IP1, ARMC9, ARPC3, ASB7, ASXL2, ATG10, ATG4B, ATL3, ATP5F1B, ATP5F1C, ATP5MC2, BAZ1A, BAZ1B, BBX, BCAP31, BIRC5, BMP6, BRCA1, BRI3BP, BRIP1, BSG, CALR,
CAV1, CCDC47, CCM2, CCND1, CCNI, CCT3, CD151, CD2AP, CD81, CDC42BPA, CDK6, CDKAL1, CEACAM6, CEMIP, CEMIP2, CENPE, CENPF, CENPI, CENPP, CEP128, CEP290, CERS6, CHD3, CHLSN, CIZ1,
CKAP5, CLASP1, CNOT9, COBL, COL11A1, COL4A5, COL5A2, COLGALT1, COPS2, COX7C, CRK, CSE1L, CST3, CTDSPL2, CUX1, DBF4, DCAF7, DCBLD2, DCLRE1C, DDX24, DDX6, DENND5B, DHDDS, DHRS3, DHX36,
DHX9, DIAPH3, DICER1, DKC1, DLG1, DNAJC1, DNM1L, DNMBP, DNMT1, DNMT3A, DOCK1, DTL, DYNC1H1, DYNC2I1, DZIP1, ECT2, EEF1B2, EEF2, EFNA5, EIF3B, EIF4G1, EIF5B, EIF6, ELP2, ELP4,
EML4, ENO1, EP400, EPAS1, ETV5, EXOC4, FAM107B, FANCC, FANCD2, FARSB, FBXO22, FBXO34, FBXO36, FKBP5, FMNL2, FNBP1L, FOXJ3, FOXK2, FOXN2, FRYL, FTL, FUBP1, GABRB3, GAPDH, GART,
GCLC, GDNF, GEMIN5, GFOD1, GLG1, GNAI1, GNAQ, GNAS, GNB1, GNPDA1, GPR157, GSE1, GSTP1, GTF2F2, GTF3C1, GTSE1, H2AZ2, H3-3B, HACD3, HDAC8, HIBADH, HIPK2, HMGA1, HMGB1, HNRNPA1,
HNRNPA2B1, HNRNPK, HNRNPR, HP1BP3, HSF1, HSP90AA1, HSP90AB1, HSPA8, HSPD1, ID1, IFRD2, IGF1R, IGF2BP1, IGSF11, IMMP2L, INPP4A, INTS2, IPO5, IQGAP1, IQGAP2, KATNBL1, KDELR1, KIAA1671, KIF14, KIF16B,
KIF20B, KIF2A, KIF2C, KIF5B, KIRREL3, KNL1, KPNA2, KPNA6, KPNB1, KRT18, KRT7, KRT8, KRT81, LDHA, LDHB, LDLRAD3, LIMCH1, LIN52, LIN7A, LRCH1, LRRC58, LRRFIP1, LYPLA1, LYRM4, MACF1,
MACROH2A1, MAML3, MANBA, MAP2K1, MAP4, MAP7, MARK2, MARK3, MBD5, MBOAT7, MDM2, MED13L, MED27, MEIS2, MELK, METAP2, METTL8, MICU1, MKI67, MLEC, MORC4, MPG, MRPL13, MRPS11, MRPS34,
MRPS35, MRTO4, MTCL2, MYH9, MYPOP, MZT2A, NCAPD2, NCOA7, NEBL, NEIL3, NF1, NFE2L1, NHSL1, NIN, NOL10, NOMO1, NOP56, NOTCH2, NOTCH3, NPAS2, NPM1, NQO2, NR2C1, NRCAM, NRIP1,
NRP1, NTRK3, NTS, NUBPL, NUCKS1, NUP210, NUP62, NUSAP1, OTUB1, PALS2, PARD3, PARN, PBX1, PCM1, PCNX2, PDE3A, PDE4B, PDE4D, PDHX, PDIA3, PDS5B, PHF21A, PIBF1, PIF1, PITPNC1,
PKN2, PKP4, PLCH1, PLEC, PLEKHA6, PMS1, PNPT1, POFUT1, POLE2, POLK, POLR1A, POLR2D, POLR2L, POM121C, POTEF, PPFIBP1, PPIB, PRAG1, PRDX4, PRDX5, PRKCA, PRMT7, PRPF40A, PRR11, PRRC2C,
PSMD12, PSMD14, PTK2, PTMA, PTP4A2, PTPN13, PTPN9, PTPRA, PUM2, R3HDM1, R3HDM2, RABL6, RACK1, RAI14, RASAL2, RAVER2, RBBP7, RDX, RERE, RFC2, RFX3, RHOBTB1, RIMBP2, RMP64, RNF103-CHMP3,
RNF13, RNGTT, RPL12, RPL13A, RPL14, RPL15, RPL23A, RPL27A, RPL28, RPL31, RPL32, RPL35A, RPL36A, RPL37A, RPL5, RPL9, RPLP0, RPLP1, RPS15, RPS2, RPS21, RPS4X, RPS8, RPS9, RPSA,
RRBP1, RSL24D1, RTN3, RUBCN, S100A10, S100A6, SBNO1, SCAMP2, SCARB1, SCLT1, SCRN1, SEC63, SEMA3C, SEPTIN11, SERPINA2, SET, SETD2, SF3B2, SFPQ, SFXN1, SGO2, SHCBP1, SIL1, SLC12A2, SLC16A5,
SLC2A3, SLC35B4, SLC38A1, SLC39A6, SLC45A4, SLC48A1, SLX4IP, SMARCC1, SMC3, SMC4, SMIM44, SNRNP70, SNX6, SPAG1, SPATA17, SPATS2, SPATS2L, SPDYA, SPECC1, SPIDR, SPOP, SPRED2, SPTBN1, SPTLC2, SRC,
SRPK2, SRRM1, ST3GAL2, STAT1, STIL, STK32B, SYNE1, TACC3, TASP1, TBC1D16, TBC1D4, TCF7L2, TCP1, TET3, TGFB1, THADA, TKT, TM9SF4, TMBIM6, TMPO, TMSB10, TNKS, TNS4, TOP2A, TPI1,
TPM3, TPR, TPT1, TPX2, TRA2B, TRIM26, TRIM28, TRIM9, TSC22D1, TSPAN14, TSR1, TTC27, TUBA1C, TUBB, TUFM, UBA1, UBE2L3, UBE2M, UBE2O, UGGT2, UNKL, UPF2, USP32, USP37, USP40,
VCP, VGLL4, VTA1, WDR36, WDR62, WIPF2, XYLT2, YBX3, YLPM1, YWHAB, ZBTB38, ZC3H18, ZC3H4, ZEB1, ZFAND3, ZFC3H1, ZMYND8, ZNF146, ZNF148, ZNF251, ZNF592, ZNF780B, ZNF786, ZYG11B

Down-regulated or lower (500):
ABCC1, ABCC2, ABCC3, ABCC4, ABHD12, ABHD3, ABL2, ACAP2, ADAM10, ADAMTS10, ADCY9, AGAP1, AGFG1, AGPAT5, AK1, AKAP13, AKR1C1, AKT3, ALDH7A1, ALPK2, ANKRD44, ANKS1B, ANO6, ANXA11, AOPEP,
AP1G1, APP, APTX, ARFGEF1, ARHGAP1, ARHGAP24, ARHGAP26, ARHGAP5, ARHGEF28, ARIH1, ASAP1, ATOSA, ATP1B1, ATP2A2, ATXN3, AUH, AVPI1, B3GAT3, B4GALT1, BAIAP2L1, BASP1, BIRC6, BMPR1B, BMPR2, BNIP3L,
BTBD9, BTRC, CA12, CACNA1D, CACNA2D1, CAMK1D, CANX, CATSPERB, CBFA2T2, CCDC137, CCDC91, CD46, CD55, CDC42BPB, CDK13, CFAP36, CFH, CFLAR, CHFR, CHGB, CHKA, CHORDC1, CKAP4, CLASRP, CLIP2,
CMIP, CNNM1, CNOT4, CNPY2, CNTN1, COL4A3, COMMD1, COMT, COP1, COPA, COPB1, CPEB4, CPLANE1, CTSD, CYP24A1, CYSTM1, CYTH3, DAPK1, DCBLD1, DDX52, DEPDC5, DGUOK, DHX57, DNAAF9, DNAH14,
DNAJC10, DNM1, DOCK4, DOCK5, DSCAML1, DTNB, ECPAS, EGLN1, EHBP1, EIF5AL1, ELF2, ELF3, ELL2, ELMO1, ELOF1, EMC10, ENOSF1, ENSA, EPB41, EPB41L5, EPHX1, EPS15, EPS8, ERC1, ERRFI1,
ESYT2, ETNK1, EXOC6B, EXT1, EXT2, EZR, FAF1, FAM168A, FAM177A1, FARS2, FBXL20, FBXO11, FCGBP, FCHSD2, FDFT1, FGA, FGB, FGG, FHIT, FIGN, FLVCR1, FN1, FNDC3A, FNDC3B, FNIP2,
FOSL1, FOXA2, FOXK1, FRK, GALNT10, GARRE1, GCNT2, GDI2, GNB5, GNE, GOLGA2, GOLGB1, GOLM1, GPC6, GPCPD1, GPHN, GPRC5A, GPX2, GRAMD1A, GRAMD1B, GSR, GTF3C3, HDAC4, HDAC7, HEATR5A,
HERC1, HERC4, HGD, HIF1A, HIP1, HM13, HNRNPC, HNRNPLL, HNRNPUL1, HUWE1, ICE2, IFT81, IL6ST, INSR, INTS4, INTS8, IPO9, IQCB1, ITGAV, ITGB5, ITSN2, JADE1, JMJD1C, JPT1, JUP,
KANK1, KDELR2, KDM5A, KDM5B, KHDC4, KIAA0232, KIF13B, KIFC3, KLF6, KLHDC10, KLHL5, KMT2A, KYNU, LAMA5, LAMB1, LARGE1, LDLR, LDLRAD4, LGALS12, LIMD1, LINGO2, LMBR1, LMO7, LPGAT1, LPP,
LRBA, LRP10, LRRK2, LSM12, LTBP4, MACROD2, MAGI2, MAP4K3, MAPK1, MAPK6, MAVS, MBTD1, MCU, MED13, MEGF9, MFHAS1, MFSD11, MGLL, MGST3, MINDY2, MLXIP, MORF4L1, MPRIP, MRTFA, MSRB3,
MTRFR, MTUS1, MUSK, MYLK, MYO18A, MYO1B, MYO1D, MYO1E, MYO9A, MYOF, N4BP2L2, NAA25, NBEA, NBEAL1, NCOA1, NCOR1, NDUFB7, NECTIN2, NEDD4, NFAT5, NFATC2IP, NFATC3, NFE2L2, NFIA, NFX1,
NMT1, NPC1, NR1D2, NR2C2, NR4A1, NRG1, NT5C2, NTN4, NUCB1, NUMBL, NUP107, OGA, OGDH, OPHN1, OXR1, PACS1, PAFAH1B1, PALLD, PAPPA, PARD3B, PATJ, PAWR, PBX3, PCMTD1, PCYOX1,
PDS5A, PELI2, PER2, PGK1, PHC3, PHF3, PICALM, PIK3C2A, PLCB4, PLD3, PLEKHA5, PLEKHA7, PLEKHH2, PMEPA1, POGZ, POLR2B, PPP1R13B, PPP5C, PPP6R3, PRKAA1, PRKAR2A, PRPF3, PRRC2B, PSEN1, PTGR1,
PTGS2, PTP4A1, PTPN12, PTPRF, PTPRG, PTPRJ, PTPRK, QRICH1, RAB10, RAB11FIP3, RAB1A, RABAC1, RABEP1, RAD18, RALGAPA1, RALGAPA2, RALY, RAP1B, RAPH1, RARRES1, RBL2, RBM39, RBM47, RBM6, RBPMS,
RC3H1, RCOR1, RCOR3, RDH10, RESF1, RHPN2, RICTOR, RIOK3, RNASEH1, RNASEK, RNF145, RNF19A, RNPS1, ROBO1, RPN1, RPRD2, RPS16, RPS6KA3, RTN4, SAE1, SANBR, SAP130, SATB2, SCD, SCFD1,
SCFD2, SCN8A, SEC24B, SEC24D, SEL1L3, SEPTIN9, SERPINE1, SESTD1, SETDB1, SFI1, SIPA1L3, SKIL, SLC20A2, SLC22A23, SLC22A3, SLC23A1, SLC25A12, SLC25A2, SLC25A43, SLC35F3, SLC6A16, SLC7A5, SMAD2, SMAD5, SMOX,
SNX25, SNX9, SOCS5, SPACA6, SPG11, SPIRE1, SPPL2A, SQSTM1, SRBD1, SREBF2, SRGAP1, SS18, SSH1, ST6GAL2, STAT3, STAT5B, STRN3, STX8, SVIL, SYAP1, SYNE2, SYNJ2, TANC2, TANK, TAOK3,
TBC1D23, TBK1, TBL1XR1, TCF12, TFCP2, TFPI, TGIF1, THRB, TJP1, TLK2, TM4SF20, TM9SF3, TMC7, TMCC1, TMEM245, TMEM248, TMEM41B, TMEM65, TMOD3, TMPRSS4, TMTC2, TNFAIP8, TNRC6B, TNS3, TOM1L1,
TP53, TP63, TPM1, TPM4, TRAM1, TRIM37, TRIO, TRIP4, TRUB2, TSC22D2, TSPAN9, TUT4, TXN2, TXNRD1, UBAP2, UBC, UBE2K, UBE2N, UGDH, USP1, USP34, USP48, USP53, USP9X, UST,
UTP6, UTY, VCL, VEZT, VPS13C, VPS41, VSIG10, WAC, WDR72, WWOX, WWP1, XPR1, YAP1, YWHAQ, YWHAZ, ZBTB20, ZFX, ZMYM2, ZMYM4, ZNF254, ZNF518A, ZNF609, ZNRF1, ZNRF3, ZSWIM6
